Organism: Homo sapiens
Source: Harmonizome dataset LINCS L1000 CMAP Chemical Perturbation Consensus Signatures
Set type: small molecule perturbation
Association: gene-small molecule associations by differential expression of gene following small molecule perturbation
Measurement: gene expression by L1000 assay

Increased expression (1):
- EPHB2 (EPH receptor B2)

Gene list: MW-STK33-100
